Gene set: MAP2K2 knockdown 96h HA1E
Species: Homo sapiens
Database: Enrichr library L1000 Kinase and GPCR Perturbations
Set type: genes differentially expressed after knockdown, knockout, mutation or overexpression of the named gene
Resource: https://clue.io/

Up-regulated or higher (300):
RIPPLY3 H4C1 H2AC16 MYH15 CASS4 PARP11 CPLANE2 EML2 PDE6H NENF REM1 TRAF2 SIGLEC8 H2AC4 TAOK2 NCAM1 KIAA1654 JAK3 LOC284244 PPFIA3 ZKSCAN3 INPP1 HTR3B ASCL3 GLE1
TAF6L SGCD CACNA1C OR6A2 MYNN NAG18 ZNF446 GCNT4 QSER1 PPARD HTR6 CDK5R2 MDM2 PCDH1 GPR132 RAP2B OR7A17 WNT7A XCR1 CSNK1E RAVER2 KLHL20 IRF4 SCAND2P PCDH11X
IKZF4 C5AR2 DEDD CCR8 CRYBG2 KIAA1549L ZNF79 H4C6 PKN2 IKZF1 FDX1 TLL2 CACNA1I TIAM2 GRIN2C PHTF1 FMO6P AKIRIN2-AS1 PDGFB DKFZP434C153 CCZ1 KRTAP4-7 ZNF250 HTR7 PAPOLG
GRK1 RBMY2FP NFRKB HS2ST1 CLSPN LCOR FAM182B MAU2 TERT MASP1 DSCR4 IL19 GPR37L1 ZNF221 SLC25A30 API5 GFM1 CHRNB4 BCO1 GRIN2B SYN3 EPB41L5 ALOXE3 AXIN1 NHLH2
ANGEL2 ZBTB7C EXOC6B TACR1 ZSCAN32 PNMA3 PTPRJ SH3TC2 PVT1 TNPO2 CNR2 ZKSCAN8 PARD6A ZFYVE9 C14ORF56 H4C2 BMP8B GPER1 OR1E1 BTNL3 CEP135 SLC2A4 SLC12A4 DIAPH3 FOXP3
TUBA8 DENND6B DIAPH2-AS1 GPR135 TEX15 ZNF286A CAMK2A LILRA1 TRIM15 FAM204A GRIK3 NYX PTGDR NLRP3 RBM48 CIITA GPC1 FAM182A TCL6 AP4E1 LOC100127972 TBC1D29P TAS2R13 CLEC4E PRX
PKD2L2 HES2 BTN2A3P ADAMTS6 PACC1 HEATR6 DLGAP2 LATS1 HIC1 KCNE2 DNM2 KCNA10 PAX4 OR11A1 OSBP CCDC30 BAK1 H3C11 CYP2B6 KEAP1 SNED1 KCNJ5 VRTN HPCAL4 WRNIP1
GPR15 RNASEH2B VENTXP1 PTPN22 LIN7B OR10J1 KIAA0509 LIN37 KANSL3 PCDH11Y RPS28 CCDC33 DOCK5 GSN-AS1 EIF4EBP2 CEACAM21 TAS2R16 ZKSCAN4 TAS2R9 OR2J2 SNTB2 CRHR1 RABEP2 AGAP2 MGC4859
IFNA16 ZBTB14 LOC100287483 CTAGE1 RNF122 KLF17P1 OR7A10 TSPO2 IGSF9B NCR1 ZNF287 IQSEC3 ADD2 KCTD17 GHSR ZNF3 KIF26B GPR137 APC2 AHCYL2 ZNF222 NECTIN1 MTNR1A WNT2B IFNA21
TAS2R8 ZNF337 ROBO4 GABARAPL1 TRIM26 CLP1 MBTPS1 NR6A1 NRP2 SMIM2 DYRK1B GVINP1 MAML3 SH2D3A MAPK8 SLC1A4 CROCCP3 SLCO1A2 ESRRA MOGAT2 MGC2752 SEMA7A SCN10A KDM5A LINC01587
ARK2N TCP10L A4GNT CCR6 DNAJC4 DCAF13 CDKN2D SIKE1 SLC22A13 P2RX2 TP63 TBX1 CCDC7 OR3A3 GPR68 HCRTR2 UBASH3A ZNF460 NR5A1 PSD SLC26A6 CHRNE PAK1 GALR2 LGALS13
OR3A2 RAB6A SP4 CDK13 MCF2 CABP5 ADAMTS7 PEX5L ZNF507 HS3ST3B1 CHD2 EYA3 IFNA10 LOC100507164 PSKH1 CD40LG GP5 ATXN3L TAAR5 GPR157 COQ8A ULBP1 KRT85 PRY FASLG

Down-regulated or lower (300):
ACOX3, LRIT1, CLTA, TTC21B, TMEM11, AGRP, IQCK, ZNF174, SPTLC2, PCBD1, KRT32, VPS8, SMIM8, CD2BP2, ANP32B, EPPIN, SNX29, MCMBP, CCNT2, COTL1, NASP, CHMP7, TSC2, CNPY3, CCDC106,
ADM2, AFF3, NUBPL, SCNN1D, ETV3, TRIM66, PPY2P, MLST8, PTGER1, AVL9, PMS2P2, MTRF1, STMN1, MCM9, TBX6, ZIC4, ALDH1L1, USP22, NUP155, MLH3, UTP6, MRPL28, SIX1, RENBP, AATF,
TGFB2, EXOC3, MBL1P, HYDIN, CCN1, MTNR1B, RPL17, ERG, APCS, MIOS, TRIP11, IFT122, TYMS, EIF3A, PSMD2, COG4, HEMK1, SNRPA1, OARD1, CAMTA1, NUBP2, VIM, SLC35A1, ZNF839, ARL6IP4,
ITFG1, SGCA, TSN, CENPS, IL5RA, ZP2, RPL13P5, C12orf43, SUZ12P1, ETF1, AIMP1, SHANK2, LOC100131298, PARP2, TLX2, TUBA3D, CTRB2, CINP, RPL23AP53, MTPAP, PRAF2, SCMH1, UCN, SNAPC5, MLLT10,
TAF9, TUBG2, FLCN, TRIO, POLR1E, CPS1-IT1, MRPL42, MMP17, APBB1, BCORL1, PDSS2, NACA, RRP8, DDAH1, GLB1L, BCKDHB, TRIM46, TADA3, COLQ, ZNF219, FBXL18, MACF1, ABCC8, CTRC, TMEM74B,
FAM86B1, GJA8, GFOD3P, RASSF4, SNW1, RRP7A, PEMT, AURKC, DUS2, SAP30, COL4A3, CNGB3, VAC14, CDKL5, KLF8, FHIP2B, FAM76A, KLK14, REEP5, HSPBP1, CUL7, CBLB, VPS13A, SEC22A, POLR2L,
XPO4, FKBP8, CPSF6, AMACR, SLC4A5, EBNA1BP2, ROS1, LHX5, FSTL1, TTC27, FGF6, NBEA, EXOSC2, MED8, TUB, TPI1, SYNGR4, DTNB, FRS3, DLC1, DNAJC1, ONECUT1, ICMT, SAMD4A, MYT1,
LYRM2, NPAS1, RXFP3, PREB, PHAF1, B9D1, ZNRF4, NEUROG1, NCBP1, FAM86C1P, PPIL2, CCR10, ATP6V0A1, CCT5, ST8SIA2, PDIA5, GRB10, TAGLN, SLC13A2, WDR59, HNRNPDL, MLL4, SLC4A1AP, ARR3, AZGP1P1,
RPL9, SMAD9, ZC3H7A, GPR75, NT5M, FOXL1, PWP1, MRPS14, LY6G6E, H2AP, CLN6, BECN1, TOE1, CCIN, CBX5, JUN, N4BP2L2-IT2, JPH2, POLDIP2, ATP6V1D, POLL, CENPT, PES1, ANAPC13, RPS15A,
SPPL2B, PKN1, ATAT1, TIMP1, SSTR1, TRIM3, TBX10, LINC00115, AARSD1, NLE1, SYDE1, MYH13, NRXN1, CACNG1, LEPROTL1, FASN, GJA9, MAPK8IP3, C10orf88, SCN8A, MRPL2, USP5, AKAP11, RTF2, BCCIP,
TUBA3C, NUP88, FBXW4P1, MTIF2, PYGO1, TNKS, RAB14, POFUT1, UBE2I, DCAF1, HMGB1, GUCA1B, C3orf36, IBTK, TPM1, RPS29, BLVRA, SUPT20H, PSMC3IP, SH2D4A, PYGL, SCIN, GPN3, PCDHA5, MED6,
SDHB, ARHGDIG, RXYLT1, CSRP1, HLA-DOA, EMILIN2, SHBG, PGRMC1, TTLL5, DCTN1, GLOD4, UMPS, PNPLA6, MAPK3, RNGTT, OGFOD2, PRO2964, PCDHA9, SIRT6, LHCGR, MAPKAPK5-AS1, PUM3, GPR107, CLN5, TMEM53
